Organism: Homo sapiens
Source: Enrichr library LINCS L1000 Chem Pert
Set type: genes differentially expressed after treatment with a drug or compound
Resource: https://clue.io/

Up-regulated or higher (29):
ITGB3 MFNG B3GNT1 NPBWR2 ADAM23 GPD2 DENR GRIN1 HBS1L TMEM267 EGFR LRRC15 MYLK DPY19L2P2 HNRNPDL ALDH3B1 AICDA SNHG20 IL16 COMT ADAM22 ANKMY1 EPS8 ALDH18A1 ATP6V0C
CORO1A ALG12 SYTL2 PMP22

Down-regulated or lower (43):
AKAP9 AP1M2 ASMT BAHD1 C2CD2L CACNA1I CD27 CDC14B CEP68 CEP97 CLIP1 CLU CNNM3 COPS7B COPS8 DOCK9 DPYSL4 DTNA DTNB ENSA GFAP GPATCH1 GPR153 GPRASP3 HAP1
HAVCR1 HNRNPL HSP90B1 HUNK IGF2R ITGA8 LDB3 LMO4 MAP4K5 MARS1 MIA2 MROH9 NPM1 NRG1 NUDT21 RPL31 RRP1B WASHC3

Set: CPC010 HCC515 6H-BRD-K19056367-10.0
